NUP188
Homo sapiens, Harmonizome dataset CM4AI KOLF21J CRISPRi Gene Perturbation Atlas

nucleoporin 188kDa. The nuclear pore complex (NPC) is found on the nuclear envelope and forms a gateway that regulates the flow of proteins and RNAs between the cytoplasm and nucleoplasm. The NPC is comprised of approximately 30 distinct proteins collectively known as nucleoporins. Nucleoporins are pore-complex-specific glycoproteins which often have cytoplasmically oriented O-linked N-acetylglucosamine residues and numerous repeats of the pentapeptide sequence XFXFG. However, the nucleoporin protein encoded by this gene does not contain the typical FG repeat sequences found in most vertebrate nucleoporins. This nucleoporin is thought to form part of the scaffold for the central channel of the nuclear pore. [provided by RefSeq, Jan 2013] (NCBI Entrez Gene Database, 23511)

Set type: gene perturbation
Association: gene-gene perturbation associations by differential expression of gene A following perturbation of gene B
Measurement: gene expression by RNA-seq

Increased expression (225):
BHLHA9, INHBB, NYAP2, SLC6A7, IGFL3, ZFP57, PRSS41, PCDHB6, GRXCR2, TMEM212, HNF4A, P2RY4, TMEM235, MEOX1, OR51B5, GAPDHS, ERVFRD-1, TUBA3D, LBHD1, USH1G, CXorf65, SPIDR, PERM1, TTLL8, PTK6,
TAS2R19, PTGS2, MYL3, ITIH6, TMEM132C, BOLA2, CUBN, TRPV2, BIRC7, KCNJ4, PAX7, SLC22A13, FETUB, DIRAS2, GPR26, GPR22, ALPK2, SCIN, SLC12A3, LOC114841035, CCDC190, RTL9, PLAAT2, MYOCOS, TMEM275,
ERVW-1, DDC, ACER1, H2BC3, DUSP29, MEIOSIN, CIMIP7, FAM240A, CPNE8-AS1, SYSRN, SMIM45, GLYATL1B, MUCL3, CFAP107, DNAAF1, KRT86, SPRR2F, GATA2, ACE2, TAS1R1, ARHGAP15, OOSP1, PTN, CACNG2, S100B,
REP15, FCMR, FOXC2, FMO2, PKD2L1, CYP2C9, TMPRSS7, WDR64, OR1C1, TMEM40, ASB4, PRR4, PODN, SCGB1A1, C11orf91, SOSTDC1, PRM1, PLET1, SERINC4, NPBWR1, PSKH2, APELA, KCNS2, S100A14, KLHL6,
SMYD1, CPO, PHOSPHO1, FNDC1, CLRN1, CCL27, DNAH12, EFCAB3, RSPH10B, ENTPD7, SHISA8, DCN, NKX6-3, MSMP, HPGDS, LAMB3, SMPD3, BTG4, OR52N1, PENK, SYNGR4, GDPD3, SERPINA5, IL40, VWA7,
P2RX2, ZFP92, CHRNA6, CTXN2, ZC3H12D, OR52N4, CD177, ACAN, CYGB, SNTN, CARD6, PTCRA, ADGRF5, TRPM5, CLCA4, PATE1, ACKR2, FUT3, HHIPL2, WFDC13, AMPD1, DBH, IL17B, OXER1, METTL24,
OR13A1, SUN3, BRF1, NCF2, TLCD2, ELOA, CA9, C2orf72, UNC93A, RYR3, CFAP52, GALNTL5, TYW1B, LSM11, PARD3, STX1A, ANKRD7, GTF2IRD1, SCN5A, IMMP2L, ZNF222, THADA, SNAPC1, MMP3, ZNF329,
ATP10D, ARHGAP33, SRRM2, H4C13, FSD1L, RPL17, PTP4A3, OBSCN, GVQW3, EBF3, TTC28, HGF, PCMTD1, IMMP1L, KDM2A, SMAP1, EIF1, ECT2L, TEX264, BBS1, LEMD2, SLC3A1, SF1, SPSB1, TCEAL4,
CFAP46, ZNF205, CHRNB4, MAGOH, LEPROT, KCNQ1, ATXN7L1, MYOM1, ZNF280C, SORBS2, COG3, MRC2, ARMC10, PCID2, PHB2, CAMTA1, CDC45, UNC13D, PLD5, CLDND2, DHX16, ZNF442, SAXO1, VWA5A, ZNF638

Decreased expression (123):
UPK3B, RSPH1, BNC1, FAM110D, ZNF804A, TLDC2, FGF8, DNAH1, THY1, RAB36, ZNF527, ARMCX6, PLGLB1, ACKR1, ABHD1, GIPR, OSTN, TUB, CRYAB, TXLNB, ACTG2, PCDHB13, THPO, PCDHB9, CDC42,
MANSC4, ZNF230, ALYREF, SLC10A1, SLC5A11, ABCG4, TMEM79, STAB2, FBXO48, SMIM17, SCNN1D, GSTT2B, PGAM2, MINDY4B, GLTP, MRAP, RASGRP3, C17orf113, WDR11, C20orf144, MEIS2, TTC29, CACNA2D1, CASR, SHD,
MEOX2, GOLGA1, GARIN2, MXRA8, EXOSC2, PAQR8, RHBG, SHLD3, CPTP, METTL8, ZNF516, ADAMTS4, CACNA1C, NCAM1, PIGT, ATP6V0A4, SLCO1A2, TTLL5, PKD1, KRIT1, CCT6A, FZD2, SLC16A6, F11, COL1A2,
RPGRIP1, DCTN1, CCNDBP1, LYPD1, SH3PXD2A, MOB3B, PTPRS, ZNF468, ALDH16A1, NBPF1, SSH2, CCNJL, MFSD6L, SCN1B, ABCB8, FSIP2, CWF19L1, HNRNPA3, MARK1, YPEL5, TAC3, SMS, DRG2, HAUS3, APTX,
CCDC51, JADE2, AFG2A, CORO2A, IFNGR1, BLOC1S4, COQ6, P3H1, KCNH7, GAA, SPICE1, RETSAT, GLMP, GPLD1, SLC43A2, CTCFL, LIPA, KPNA2, ARG2, SYT13, DCUN1D3, BCHE, RNF122
